CRCGN008_HEPG2_24H:L17
Homo sapiens, Harmonizome dataset Carcinogenome Chemical Perturbation Carcinogenicity Signatures

benzo(a)pyrene 1.26 um perturbation at 24 h in HEPG2 (Carcinogenome)

Set type: small molecule perturbation
Association: gene-small molecule perturbation associations by differential expression of gene following small molecule perturbation
Measurement: gene expression by L1000 assay

Increased expression (214):
TXNRD1 ABHD4 CHMP6 LRP10 ABCB6 INPP1 BPHL CHN1 TIMP2 RFNG ASCC3 PRKCD GPC1 PPARG DDB2 DNMT3A TUBB6 GSTZ1 TWF2 BLCAP SQOR FOSL1 KEAP1 SQSTM1 RPS6KA1
VAT1 IER3 SMAD3 SHC1 MVP KIF5C CNPY3 KIFBP MICALL1 KCNK1 MINDY1 EIF2B2 POLD4 GPER1 RAP1GAP SKIC2 CDPF1 RALB DUSP6 LSR FDXR ZNF195 SMPD4 ATG9A ADGRG1
NANOS3 RHOG DRAP1 BAX MAFG ADAT1 LRRC41 TP53I3 GATA2 COL17A1 TPGS1 DUSP14 IL4R ADGRE5 KHDC4 RRP12 PRKCQ TICAM1 TIGAR EGR1 ABL1 CYP1A1 CHRNE PSMB10 ELAC2
SLC75A1 PDCD10 DDR1 TOR1A OSGIN1 TRAPPC14 ARPIN-AP3S2 UNC13D MMP8 LPAR2 BYSL RGCC ICAM1 MAP1S RBM15B PHLDA3 P4HA2 GBA1 SPATA20 ROBO4 CBR1 ALAS1 EDC3 DFFA ANKRD11
POLL ZNF226 ZNF276 MON1B PSMA1 TRPC4AP VPS9D1 ARAP3 SLC38A7 FASN CPLX3 AIRE NFU1 PARP8 TNFRSF21 DYRK1B ELF4 KANK3 CST8 NIT1 MKLN1 TBPL1 DNAJB2 ZNF669 PLK3
SGSH PHACTR4 CPEB1 MOG TNIP1 KIF3C VAX2 RAB33A DYNC1I2 POMT2 CPSF4 ASB8 PMS2 CTSZ GRM3 STAMBP DHRS7 EVI2A STAP2 CCDC90B ABCC3 ZNF536 IGFBP3 SCRN1 EPAS1
STX4 ACVRL1 ZNF219 ABCG2 SLC25A14 FAM110D UPP1 GCLM CASC3 BHLHE41 TDP2 CYP17A1 DNTTIP2 CDC42BPB AEN ZNF358 SEMA3G KLF7 HPCAL1 EI24 IPO4 TERF2IP NAA35 STAT3 GJD2
CRYBB3 CHEK1 LTK NOSIP DPP3 LAMTOR2 AKIRIN1 CLCF1 CNTN2 GRK1 CTTN CDR2L FOXJ3 MGAT4B SERF1A SERPINE1 DOCK6 MAP7D1 APH1A MARCHF2 UBE2H HMGA1 BET1L TMEM87A HSPG2
STX3 ASPHD1 DDB1 NKAPD1 PLEC TALDO1 MAP3K11 TRADD MAST2 TGOLN2 OLA1 ZMAT3 HIPK2 AP1S1

Decreased expression (165):
HERPUD1, CDC20, FGFR4, ISOC1, PLEKHJ1, USP6NL, DDX3Y, THAP11, HMGCS1, TSPAN4, HMGCR, TLCD3A, MSRA, DNAJA3, RFC2, C5, CDK1, ARID5B, HMGA2, FASTKD5, PSRC1, HLA-DMA, STMN1, PECR, ST6GALNAC2,
POLE2, ALDOC, BNIP3L, PROS1, FDFT1, PRPF4, AURKB, SOAT2, PYCR1, PLK1, CAB39, PGM1, KLHDC2, CCNA2, TARBP1, GET1, DNAJC15, ALDH1A1, MYBL2, LOC124907782, C2CD5, IDI1, FBXO5, ZNF280D, TLR5,
TCTN1, S100A4, EPB41L2, NUP133, ALG6, CDC25B, PPP1R3C, DBF4, LRPAP1, ENOPH1, CYP2C18, HNMT, PDXDC1, ERBB2, SYNGAP1, MBL2, MAPK13, MSH6, AKR7A2, CELF2, HMGB2, NT5DC2, ADCY7, MAGED1, PACSIN2,
ABI3BP, CEBPA, GATA4, KRT24, HNRNPC, KDELR2, ZNF263, PRPF18, PRRC1, HS2ST1, TCEA2, SUSD4, HAUS3, GLCE, NRIP1, ARHGEF9, PDK3, ALDH8A1, PLEKHF2, CD5L, APOC3, USP1, NLRP4, UGT2A3, DDIT4,
ELF2, CLTB, RBM12B, PCBD1, ADH6, A1CF, TRIM52, NCAPD2, PHGDH, SERHL2, CPEB3, CXCL2, CENPM, SYNE2, MYLK, CDK8, KIF4A, SLC17A2, RHOT1, CITED2, SLC2A2, KIF16B, NRTN, KIF18B, AMBP,
PSMG1, JRKL, JAK2, LYRM1, INHBE, FGA, TTC13, SLF2, COL21A1, URB2, ALDH3B2, AKR1D1, DICER1, CD36, RNF113A, CPB2, GLOD4, MTTP, FGL2, PKIG, ERO1A, RIOX1, CFHR2, VAV3, HIVEP3,
CEP83, MSMO1, NOAZFP, SEPHS2, TRAK2, AURKA, GDPD3, MEF2A, SLC19A2, LBR, ITGA1, MB, PGRMC2, XYLT1, PANK3
